NKX2-3
Homo sapiens, Harmonizome dataset CM4AI KOLF21J CRISPRi Gene Perturbation Atlas

NK2 homeobox 3. This gene encodes a homeodomain-containing transcription factor. The encoded protein is a member of the NKX family of homeodomain transcription factors. Studies of similar proteins in mouse and rat have indicated a potential role in cellular differentiation.[provided by RefSeq, Mar 2010] (NCBI Entrez Gene Database, 159296)

Set type: gene perturbation
Association: gene-gene perturbation associations by differential expression of gene A following perturbation of gene B
Measurement: gene expression by RNA-seq

Increased expression (254):
ITIH6 FFAR4 UBE2U RFPL2 CAPN14 COL22A1 RUNX3 KLHL31 LAIR1 PAPOLB KCNJ9 LRRC55 IRF7 S100A1 ROPN1L BMP5 SLC6A2 NHLRC1 WNT3A SPDEF IL33 FOXA2 NDST4 IL22RA1 GJB2
ELSPBP1 HES7 TBX15 CCL5 CABS1 TNFSF14 NRAP PEAR1 ADTRP UCP1 NUDT18 TMEM121 MMP20 TAS2R13 LGALS4 NWD1 RNASE9 HIGD1C YY2 F2 OR2AJ1 DCUN1D1 DSG3 GRIA2 ANKRD30A
GABRA6 TAL2 GIMAP8 CXCL2 RBP3 SIGLECL1 COXFA4L3 AVPR1B FRG2C APOBEC3H GRID2 ASB5 ASB4 MYEOV LEKR1 ABCB11 GBP2 HAO2 SELE H2BK1 LINC02798 H4C15 RHEX SEPTIN12 H1-8
ODAPH DEFB131B CCDC9B GDF9 C1QL2 FAM153A PRB1 RAET1E GUCA1C AGTR1 SELPLG CARD16 TNRC6C FAM180A OR2A25 RGS9BP RBBP4 TBX3 IL6 ULBP1 OR7C1 CCR6 CLDN2 ZNF280A IFIT2
PCDHA3 SCGN ZBBX MAPK1IP1L QRFP PALMD PCDHGB4 LY6G6D TIGIT PHOSPHO1 DVL3 OR3A1 RORC DEFB136 FIGLA SLFN12L MC5R CARD6 ABCA13 CYP2C19 TMEM31 ZNF703 TSPYL6 KCNN4 MTNR1B
LMOD2 CAGE1 C8orf89 CLEC4D COL6A5 SLC32A1 MUC7 SVOP GLOD5 ITGA11 IL13RA2 CSTA TPPP2 CDC20B CCDC154 MLC1 SLN KCNH3 OR4M2 OR52I2 EOMES INVS OR51I2 IFITM10 LMX1A
ADAM29 FAM151A NLRP13 PPY PRAP1 TUBAL3 GAS2L2 HTR4 CFB ABCD2 GOLGA8J GALNT5 SLC17A3 PKHD1L1 FAM167B CLRN1 PTPRZ1 FAM229A PHF20L1 KPNA4 SLC25A30 UNC5D WDR59 TLR2 PIAS3
CILP2 MASTL ERBB3 NUDT14 SYN3 CAMK2N1 MAP3K14 CPNE7 BICRAL CADPS2 PLPPR1 ADAMTS14 CLCN6 MAGEB2 EFCAB3 PON1 ZFP57 GNPDA2 ALMS1 KDM4D EDNRA P3H3 GREM2 TAP2 MRPL13
FARP2 SNRNP70 UBA6 ODR4 CMTR1 NINJ2 NEURL2 SYT13 TMC4 ANKRD52 FAM124A RP1L1 GRPEL2 KCTD5 PTPRT HACE1 DISP3 LMTK2 RSKR KDM4A RPUSD3 XRRA1 SGMS1 NRARP TRIM13
IGF2BP1 CCDC192 EHMT1 SMAD7 GATD3 GTF2E2 WDFY3 MRPS30 RHBDD1 S100A16 H4C5 ARFGEF1 DCAF12 PNN FAM241A TOM1L1 PPP4R2 ZC3H10 TRIT1 PPME1 TRPV1 LONP1 CAMKMT ITPKB CHM
KIAA0319L AKT3 LCOR SEPTIN8

Decreased expression (171):
BLOC1S3, PRB2, CKS2, SLA2, PBX4, TNMD, GPR75, USP50, KIF19, ARHGAP15, PRDM6, TRAF3IP3, ANXA9, ELFN2, ADPRH, SH2D6, PSMA8, AZGP1, GPBAR1, CD300A, DCST1, ZNF527, RFPL3, C9orf153, FBXO4,
FASTKD2, MLEC, SULT6B1, HLA-DPA1, RNF114, SPPL2B, MYL7, TAS1R1, NR4A3, SGCG, ATG3, MST1, EPO, RIMBP2, CALCA, RSPH10B2, PDE2A, AWAT1, ERICH6B, RASAL1, NPFFR1, SPMIP11, TSLIG3C, C2CD4B, FOXD1,
GTSF1, MED29, COL9A2, LRRC38, RBM46, MAP10, XRCC2, MYRF, CCDC194, AJUBA, C1orf54, RGS11, EXTL1, H3-3B, ZGRF1, FCRL5, ZNF829, RPS5, TUBA1B, GDPGP1, ZNF440, CST3, TOMM22, YJU2, ZNF836,
NOL6, MMADHC, CREB3, C19orf38, C16orf86, C6orf52, SFRP5, CASP3, RPL7A, VPS72, BTBD2, TIE1, VPS4A, TMEM59, ARLN, TOP6BL, YARS1, EFTUD2, GSTO1, TATDN1, PSMG1, SAP18, ERAL1, ZNF14, RPLP0,
RPL8, SRI, METTL26, IFNGR2, MAP3K20, RPL10, EPS8L2, GFUS, SMOC1, KIFC2, RFC1, TRMT10C, ACAA1, SDHD, ARHGEF18, HSP90AA1, HSCB, REPS2, NLRP12, ELP3, KIF1B, PI4K2A, NXPH2, ING2, GIGYF2,
ILKAP, PFN1, MARCKSL1, TRAPPC1, OGN, AKAP17A, SYNGR3, IFITM1, CHMP5, REPIN1, ZNF57, DSTN, ZFAND6, NDUFA1, CAPNS1, TALDO1, NDUFB9, LINGO3, BARX1, BTF3L4, PRDX1, NAF1, ZNF749, PSMC5, ST3GAL5,
KCNH5, GPR19, SSU72, VIM, ZSCAN18, TMEM260, EIF4G2, UBE2C, CNPY2, PDS5A, PADI2, SUB1, TMEM177, C1orf174, CBS, SOWAHD, CEBPB, TUBB, MYH14, EDEM3, RILP
